# BRD-K10207760_Lasalocid sodium salt_VCAP_24.0_h_10.0_um

Organism: Homo sapiens
Source: Harmonizome dataset LINCS L1000 CMAP Signatures of Differentially Expressed Genes for Small Molecules
Set type: small molecule perturbation
Association: gene-small molecule associations by differential expression of gene following small molecule perturbation
Measurement: gene expression by L1000 assay

Increased expression (129):
MMP7, GSTA1, MTHFD2, FBXL12, SDC4, CYP4B1, DNAJB9, XBP1, FARP1, MAGED2, KRT14, WARS1, UCHL1, PCK2, ARMCX1, CYP1B1, ETS2, NNMT, FADS2, ARHGEF2, FEZ1, MSMB, SNCA, EBP, INHBA,
IKBKB, SLC38A1, DDIT4, CDKN1A, MAGED1, CCL2, HACD1, SPINT2, ITGBL1, KCNK1, AZGP1, ELOVL6, SPARC, ALDOC, SYT1, 1060P11.3, TFF3, FGA, MAP1B, IGFBP5, HERPUD1, CTBP2, IGFBP2, ASS1, DHCR24,
ACAT2, CCL20, SQLE, TNS1, CYP51A1, RAB6A, CARS1, INHBE, SHMT2, CALU, MYO1D, WIPI1, HMGCS1, LDLR, VEGFA, HMGCR, HSPA13, NSDHL, STC2, IDI1, CLIC4, LGALS4, SERPINA3, SLC7A11, STXBP1,
SOX4, LPIN1, NEBL, CHAC1, FAM114A1, SH3YL1, ALCAM, CCN2, FDPS, RETREG1, BTG1, SERPINA1, AARS1, SCNN1A, XPOT, RPS6KA2, CBS, ATF4, GOT1, CDC16, WASHC4, FGFR2, CD24, GAS6, SCD,
VGLL4, TMEM41B, CD9, ISG20, RELB, ARMCX3, ABHD4, YARS1, FADS1, NUPR1, ENO2, FDFT1, FGG, AKR1C1, MSMO1, INSIG1, DHCR7, SERP1, PSAT1, CDH1, TMEM45A, PIEZO2, EIF4EBP1, PLPP3, FOXO3,
SC5D, SFTPB, SLC38A2, LSS

Decreased expression (101):
AKAP12 ALDH1A3 ASF1B ATAD2 BAZ1A BLM BMI1 BOP1 BRCA1 BST2 BUB1 BZW2 CALR CCNA2 CDC25A CDC45 CDCA4 CENPU CEP55 CXCL1 CXCL8 DDX3Y DHFR DNAJC9 DSCC1
DTL EPN2 FABP5 FANCI FEN1 GINS1 GINS2 GSTM3 GTPBP8 H1-10 H1-2 H4C3 HAT1 HELLS HERC5 HLA-DQB1 HOXC6 HPRT1 IFIT1 IFRD2 IGF1R IL1RAP KIF15 KIF20A KLK8
LAMA4 LAMB1 LEF1 LHX2 MAP4K4 MCM10 MCM2 MCM3 MCM4 MCM5 MELK MTA1 MYBL2 NME4 NOP56 PAICS PARP2 PBK PCDH7 PCLAF PCNA PITX1 PLK2 PLK4 POLE2
PPP2R3C PRIM1 PTGS2 PTTG1 REG3A RFC5 RHOBTB3 RRM1 RRM2 RXRA S100A8 SHCBP1 SLC16A3 SLC2A4RG SNX10 SPDL1 STMN1 SUV39H1 TACC3 TM4SF1 TNC TYMS VRK1 ZBTB10 ZEB1
ZWINT
